Organism: Homo sapiens
Source: ChEA3 benchmark signatures
Content: genes that go down after a single transcription factor is knocked out, knocked down or overexpressed (GEO study)

Genes (255):
ABCA1, ABHD2, ADAM19, ADCK1, AGO4, AHNAK, AKR1C3, AMD1, AMPD3, ANKRD13A, ANTXR2, ANXA5, AOX1, APBB2, ARB2BP, ARFIP1, ARHGAP18, ARHGEF26, ATOSB, AVL9, AXL, B3GALT5, B4GALNT3, BDKRB1, BMP2K,
BTBD3, C1QTNF6, C1QTNF9B, C5, CABLES2, CALB1, CALB2, CAP2, CARD11, CASP7, CAVIN1, CCDC80, CD22, CD274, CD44, CDC6, CDK2, CDK6, CGN, CHIC1, CHRNB1, CHST11, CHST4, CMKLR2, CMTM3,
CRIM1, CSNK1D, CTNNAL1, CUTC, CYP24A1, DENR, DHRS9, DPP9, DPY19L1, DPYSL3, DUSP4, DYRK2, E2F7, EDEM3, ENTPD7, EPB41L4B, EVI2A, EVI2B, F13A1, FAXDC2, FBXL12, FCHO2, FGF1, FGFBP1, FHIP2A,
FIGNL1, FNTB, FOXA2, FRMD6, FSIP2, G0S2, GALNT3, GALNT5, GBA1LP, GBP3, GCLM, GEMIN5, GJB3, GNE, GNPDA1, GNPNAT1, GOLT1B, GPAT3, GPR137C, GPR87, GSKIP, H2BC11, HACD1, HBEGF, HIPK3,
HLA-DOB, HMOX1, HPGD, HTR1D, IFIH1, IFIT2, IL17RE, ISG20L2, ITGA5, ITGA6, ITGB2, JCAD, JPT2, KCNAB2, KCTD14, KIAA0040, KLF11, KLF2, KLF6, KLRC4-KLRK1, KRT10-AS1, KRT6A, KRT6C, KRT81, LAMC1,
LCP1, LGALS9C, LIMD1-AS1, LMLN, MACF1, MAMLD1, MAPKAP1, MAPRE1, MARCHF4, MBL2, MBNL1, MDFIC, MELTF, MICAL2, MLPH, MOB3C, MOCOS, MPZL3, MTAP, MTF1, MTMR6, MTO1, NAV3, NCF2, NFE2L3,
NPR2, NT5E, OR51E1, OTUD4, OTUD6B, OXSR1, PAGE2B, PARG, PDCD1LG2, PDGFC, PHLPP2, PIP4P2, PLEKHB2, PLGRKT, PLK2, PLSCR4, POLR1F, POLR3G, PPP2R1B, PPP6R3, PRECSIT, PRR14L, PSKH1, PTGER4, PTPN14,
PTPN22, PYGB, RAB31, RAB3B, RAB8B, RABGEF1, RAC2, RAD51, RAP1B, RBBP5, RCHY1, RFFL, RHOD, RNF141, RP2, RPL34-DT, SALL2, SAMD9, SAR1B, SCARNA9L, SEMA7A, SERHL2, SERPINB5, SERPINB7, SERPINE1,
SERTAD3, SEZ6L, SFN, SFXN1, SH3D19, SLC35A1, SLC46A3, SMAP2, SMARCA5, SNAI2, SNORD61, SPDEF, SPHK1, SPRR2E, SPSB1, SRD5A1, SREK1IP1, ST3GAL1, STK38L, TBC1D2, TBC1D2B, TGM2, TGM4, THRB, TMC7,
TMEM255A, TMEM70, TNFAIP1, TNFRSF10A, TNFRSF10B, TNS4, TPD52, TPRG1L, TRIB2, TTPAL, TXNDC12, UBE2E4P, UBE2V1, VIM, VPS26C, WDFY1, WNT7B, YWHAH, ZBED2, ZCCHC24, ZEB1, ZFHX3, ZIK1, ZNF107, ZNF268,
ZNF426, ZNF578, ZNF678, ZNF699, ZNF92

Experiment: ETS2 KD HUMAN GSE43459 CREEDSID GENE 34 DOWN
